Gene list: LJP006 HA1E 24H-mitoxantrone-3.33
Species: Homo sapiens
Database: Enrichr library LINCS L1000 Chem Pert
Set type: genes differentially expressed after treatment with a drug or compound
Resource: https://clue.io/

Up-regulated or higher (207):
METRN, CXCL10, MSR1, SERPINA5, SPDEF, FBLN1, SELENOP, ZNF264, SH3BGRL, SCPEP1, ROBO1, TSPAN7, SPON2, ANGPTL2, ADIRF, COL6A2, EIF5A, NRP1, COL11A1, TP53TG1, APLP2, MDFIC, FMO2, CLEC7A, PLAGL1,
BLNK, FABP4, PRKAR2B, F11R, IGSF6, ITFG1, RCAN2, TF, FST, ARHGAP32, CHST1, COLEC12, GM2A, TMT1A, SELENBP1, HES1, ENPP2, BCAM, LAIR1, CCL8, MAN1A1, RGS1, SPARCL1, ZNF467, TIMP3,
IRF6, PCDH17, PTGS1, LTBP1, DPT, CFH, CADM1, HSD11B1, LRRC15, CXADR, COL1A2, CTSO, TMEM45A, IFI6, ACP5, CHI3L1, SERPINI1, PLAU, DKK3, SFRP4, CXCR4, ITM2A, PLTP, COL6A1, NMU,
EPHX1, EGFL6, CD93, IL13RA2, LAMA4, A2M, AQP9, MYO6, AIF1, DHRS3, MMP9, COL10A1, CSTA, SERPINF1, HMGN5, CPB1, ARHGAP25, TREM2, PRSS21, CPE, IDO1, SCGB2A1, COL3A1, RARRES2, CXCL9,
SPON1, SUSD4, HTRA1, DCN, PTPRC, GPC4, WIF1, PTN, ASPH, ADH1B, THY1, JAG1, SCG5, TWIST1, COL15A1, SLC6A8, CP, TMEM47, ADD3, SNX10, PCOLCE, CD302, FLT1, BCL11A, CDH11,
ATF3, SPRY1, CTSS, PLPPR4, TOX, RSAD2, F13A1, COL6A3, NEBL, CRABP1, LYZ, TRPS1, CD44, CILP, PPFIBP1, RGS16, MXRA5, GPNMB, MEF2C, AZGP1, LAMP3, KCNJ2, TMEM231, TTC3, NCF2,
ASPN, FPR3, CLEC2B, SERPING1, ABCA1, CD74, SULF1, STC1, IFITM1, KCNMA1, RPL31, CFD, RGS5, CRABP2, LAPTM5, LAMP2, EFHC2, ISYNA1, PCOLCE2, AQP1, FCER1G, PARM1, MANSC1, GUSBP3, C1QB,
H2AC6, GPM6B, APOC1, TCF4, VWA5A, STS, COL21A1, CTSK, COL5A2, ALDH5A1, IDS, SSPN, TFDP2, FGFR3, H1-2, RGCC, PLA2G7, PLVAP, TSPAN13, CFI, C1QA, GPR37, HLA-DQA1, PRAME, CCRL2,
TMEM158, CA2, EXPH5, CPM, TYROBP, ACKR3, PDGFRA

Down-regulated or lower (97):
ABL1 AHNAK ARPC5L ATG3 ATP1B1 AURKA BAG3 BHLHE40 CCNA2 CDC20 CDC25A CDC25B CENPA CKS2 COA3 CRYAB CYP1B1 DKK1 DLC1 DLGAP5 DNAJB1 DPYSL2 EIF4A3 FBL FHL2
FOSL1 GALE GLOD4 HMGCS1 HMOX1 HNRNPDL HOXA10 HOXA5 HSPA8 IGF1R IGFBP4 INSIG1 IRS2 JMJD6 JPT1 KEAP1 KIF2C KIFBP KPNA2 KRT7 LASP1 LDLR MAPK6 MARCKS MELK
MRPL12 MYBPC1 NFKBIA NNMT NOP56 NOTCH2 NPY1R NXN PARP2 PCNA PFKP PLK1 PLK2 POLE2 PUF60 RAB14 RCHY1 RNPS1 RPL36AL S100A10 SACS SCAND1 SERBP1 SETD5 SLC16A3
SLC7A1 SMAD3 SPTLC2 SYNCRIP TCN1 TFF1 TIMM9 TJP2 TM4SF1 TNIP1 TPX2 TRAM2 TRAPPC3 TUBB2A TUBB3 TUBB4B UBE2S UGCG USP1 USP22 WEE1 XBP1
